Bestatin (hydrochloride)_LS 180
Homo sapiens, Harmonizome dataset Tahoe Therapeutics Tahoe 100M Perturbation Atlas

Bestatin (hydrochloride) perturbation in LS 180 cell line (Tahoe Therapeutics)

Set type: drug perturbation
Association: gene-drug perturbation associations by differential expression of gene following drug perturbation
Measurement: gene expression by RNA-seq

Increased expression (100):
HSP90B1, HSPA5, CANX, NPM1, LDHA, HSP90AB1, EREG, DSCAM, TNFRSF10B, CALR, DSPP, GFPT1, GPRC5A, MDM2, DDIT4, PDIA4, PABPC1, PRAG1, KDM3A, OGA, SCD, MBNL2, GARS1, GOLGA4, EEF2,
RPS18, APP, GDF15, EIF4B, MLEC, ZFAND3, ERRFI1, FAM13A, EZR, RNF43, SCARB2, EIF1, INSIG1, RBM39, CD164, TM9SF3, TXNRD1, ASNS, EPRS1, TGFBR2, EIF4A2, BTBD9, CTNNB1, MYH9, PSAT1,
FOS, ENO1, ARL15, HNRNPA1, SET, PPP1R15A, HERPUD1, KITLG, SEL1L, SPTBN1, DDX3X, HDLBP, COPB1, TMED2, GADD45A, TMTC2, WDR45B, MKNK2, APLP2, PRELID2, SLC3A2, SNRNP200, YBX1, DNAJC3, IARS1,
MXI1, RPL3, SHROOM3, NAMPT, TNFRSF21, DNAJC5, TMEM59, RAB3GAP1, SUPT5H, NARS1, SHB, LOC112694756, RIOK3, KLF3, TAF1D, CEMIP2, FUT3, XPOT, COPA, EPCAM, PHF3, CCDC47, S100P, CARS1, SOX9

Decreased expression (100):
NPSR1, TMSB10, PTMA, MUC6, CD55, RPS6, MUC5AC, GREB1L, HSP90AA1, NALF1, ATP1B1, TPT1, ANTXR2, ACTG1, GMDS, ALCAM, GRIN2B, MYO1E, RPL34, RPL35A, CALB1, S100A6, PSD3, PITPNC1, RPS8,
RNF217, FLNB, RPL9, TFF1, SOX4, PTPRK, SLC35F3, POTEF, ONECUT3, PARD3, LRRFIP1, RPS21, TFF3, MUC5B, RPS19, RPLP2, SH3D19, AGAP1, RPS25, SLC12A2, SAMD5, MT2A, EGFR, RPL37A, FHIT,
PDE4D, HMGA1, DIAPH2, RPL8, BCAT1, PATJ, BAIAP2L1, LPP, MED13, HMGB1, RPS23, IMMP2L, PTPRR, ST3GAL1, CUX1, RPS29, SVIL, FRMD5, B4GALNT3, JMJD1C, RPL23, KLK10, TPM4, RIN2, FOXO1,
RPS12, FERMT1, PRSS3, F3, PPARG, LGALS3, RPLP1, MAML2, MUC17, SERPINE2, EXT1, LSAMP, RPS14, GTF2IRD1, PFN1, CLOCK, RPS24, RAD51B, RAB10, SMYD3, PMEPA1, DIAPH1, LAMA4, S100A10, ABHD2
